MCF7 FLUOROURACIL 10NM 24H
Homo sapiens, Enrichr library Sciplex Drug Perturbation Signatures 2025

Set type: genes differentially expressed after treatment with a drug or compound
Resource: https://jaspar.elixir.no/

Up-regulated or higher (497):
ABTB2, ACTR2, ADAMTS19, ADCY1, AHCYL2, AHNAK, AK3, AKAP11, AKT2, ALCAM, AMBRA1, AMFR, AMZ1, ANK3, ANKS1B, AP4E1, ARHGEF28, ARHGEF3, ARID2, ARID4B, ARTN, ASAP1, ASTN2, ATIC, ATL3,
ATP2B4, ATP6AP2, ATP6V0B, ATRN, ATRX, ATXN7, AUTS2, BAZ1B, BAZ2A, BAZ2B, BCAP31, BCAS4, BCL2, BCLAF1, BIRC6, BMPR2, BOD1, BRAF, BRD4, BRWD1, CA12, CADPS2, CAMKMT, CAPRIN1, CASKIN2,
CCDC150, CCSER1, CD164, CDC27, CDC42BPA, CDCA5, CELSR1, CELSR2, CEMIP2, CENPE, CEP104, CEP250, CEP350, CERS2, CFAP161, CFDP1, CHCHD3, CHD1, CHD3, CHD6, CHEK2, CKAP4, CLASP2, CNKSR3, CNNM3,
COA1, COP1, CPA6, CTNNA3, CUX1, DCAF6, DCDC2, DCTN2, DDX46, DDX5, DENND4C, DHCR24, DIAPH2, DIS3L2, DLG1, DLG5, DMPK, DNAJC1, DNAJC13, DNAJC9, DNMBP, DRAM1, DSPP, DST, DTNA,
DYNC1H1, DYNC1LI2, ECE1, ECPAS, EEIG1, EIF2AK1, EIF4G1, EIF4G3, ELK4, ELOF1, ELOVL2, ELP2, EMB, EP400, EPHA6, EPS15L1, ERBB4, ERBIN, ESR1, F11R, FAF2, FAM193A, FAM222B, FAR1, FBP1,
FCHSD2, FDPS, FGF12, FHIP1A, FLNB, FOCAD, FRYL, FUT8, GALK2, GALNT15, GALNT3, GAN, GARNL3, GATA3, GFRA1, GLCCI1, GNAS, GNGT1, GNS, GOLGA3, GOLGA4, GORASP2, GPC6, GPR137C, GREB1,
GREB1L, GRHL2, GSPT1, H2AC6, H2AZ2, H3C4, HACD3, HCFC1, HDAC8, HDLBP, HECW2, HELLS, HERC1, HERC2, HERC4, HIP1, HMGXB4, HNRNPL, HNRNPUL1, HS6ST3, HSP90AA1, HSPA5, HSPA8, HUWE1, IFIH1,
IGF1R, IGFBP4, IGSF3, INO80D, INPP4B, IRAK1, IREB2, ITM2B, ITSN2, JAK1, KAT6A, KCNK6, KIF14, KIF21A, KIF27, KMT2A, KPNA1, KPNA6, KRT18, KRT8, KTN1, LARGE1, LARP4B, LCOR, LDLRAD4,
LGALS12, LLGL2, LMBR1, LONP2, LRBA, LRIF1, LRIG1, LRP5, LRRC58, LTBP1, LUC7L3, MACROD2, MAGI3, MALRD1, MAML3, MAPK10, MAPK8, MAPK9, MAPKAP1, MARK3, MAST2, MAST4, MBD5, MBOAT1, MBTPS1,
MDGA2, MECOM, MELK, MGST1, MIB1, MIER1, MKI67, MKLN1, MLPH, MMAB, MRC2, MRM2, MRNIP, MSI2, MTUS1, MUC16, MYB, MYO1D, MYO9A, MYOF, MYRIP, N4BP2L2, NAALADL2, NAT8, NBAS,
NBEA, NBEAL2, NCAM2, NCBP3, NCOA3, NECAB1, NECTIN1, NELFCD, NETO2, NF1, NHSL1, NIN, NINJ1, NKAP, NKTR, NMT1, NPNT, NPY1R, NR2F2, NRCAM, NSMCE2, NUMB, NUP43, NXN, OSTF1,
PACS1, PAPOLA, PARD3, PARD3B, PARP1, PARP14, PATJ, PBX1, PBX3, PCGF3, PDIA5, PDPR, PDZRN3, PGCKA1, PGP, PGR, PHACTR2, PIF1, PIK3C2A, PLCXD3, PLIN3, PLOD2, PLXDC2, PLXND1, PODXL,
POLN, PPA1, PPIB, PPP1R13B, PPP2R2C, PPP2R3A, PPP4R2, PPT1, PREX1, PRKAR2A, PRLR, PROSER3, PSMA1, PSMA3, PSMA7, PSMB4, PSME4, PTCD3, PTPN12, PTPN13, PTPRG, PTRH2, PWWP2A, PXDN, R3HCC1L,
R3HDM2, RAB11FIP1, RAB11FIP3, RAB33B, RABEP1, RABGAP1, RAD18, RAD23B, RALGAPA2, RANBP10, RANBP17, RBM25, RBM6, RCOR3, RDX, RERE, RET, RFX3, RGS6, RHOB, RIGI, RMND5B, RNF150, RNF24, RNPEP,
RPL22, RPN2, RPS23, RRBP1, RSF1, RTN3, RTN4, SACK1B, SAMD12, SARAF, SCAF8, SCAMP1, SCARB1, SCCPDH, SCD, SCFD2, SDC4, SEPTIN11, SEPTIN7, SEZ6L2, SFXN2, SGSM2, SH3D19, SHISA9, SIDT1,
SLC22A5, SLC25A24, SLC25A29, SLC26A2, SLC29A2, SLC2A1, SLC37A1, SLC38A2, SLC39A6, SLC44A2, SLC52A2, SLC6A14, SMC3, SMG1, SMYD3, SNTB2, SNX13, SOS1, SPINT1, SPTBN1, SPTSSB, SQLE, SRGAP1, SRP54, SRRM2,
SRSF10, SSR3, STARD13, STAT1, STC2, STK38, STXBP4, SUCO, SULF2, SUPT20H, SURF4, SYNE2, SYT1, SYTL2, SYTL5, TAB2, TACSTD2, TANK, TAOK1, TASOR2, TBC1D5, TBC1D9, TCF12, TDRD3, TENM3,
TFAP2C, THSD4, TIAM2, TMED4, TMEM127, TMEM131, TMEM18, TMEM44, TMEM50A, TMEM64, TNKS, TOM1L1, TOP2A, TPBG, TRAPPC10, TRERF1, TRIM37, TRRAP, TSC1, TSC22D1, TSPAN15, TTC17, TTC28, TTC3, TTLL10,
TUBD1, TUBGCP2, UBE2D2, UBE2E2, UBE2H, UBE3A, UBL3, UBL4A, UBR5, UBXN4, UGCG, UHMK1, USP32, USP34, USP8, UST, VAV2, VAV3, VPS13B, VPS13D, VRK3, WASHC4, WDR37, WDR73, WWP1,
XBP1, XPR1, XRN1, XRN2, YWHAB, ZBTB25, ZC3H13, ZC3HAV1, ZCCHC7, ZFAND3, ZFAT, ZFC3H1, ZFHX3, ZFR, ZFYVE16, ZMYND11, ZNF106, ZNF207, ZNF236, ZNF638, ZNF804B, ZZEF1

Down-regulated or lower (500):
ABCC1 ABCC3 ABR ACBD6 ACOT7 ACTG1 ACTN1 ACTN4 ADAM10 ADARB1 ADNP AGAP1 ANP32A AOPEP AP3B1 AP3D1 APBB2 APOD APPBP2 APRT AREG ARF1 ARF4 ARFGEF1 ARID1B
ARID4A ARIH1 ARL15 ARPC2 ATAD2 ATG13 ATG7 ATP2B1 ATP6V0E1 ATP9A ATRNL1 ATXN1 ATXN2 AVL9 B4GALT1 BASP1 BAZ1A BCAS2 BCAS3 BDP1 BEX3 BMP7 BOD1L1 BRCA1 BRD2
BRI3BP BRIP1 BSG BTN3A3 BTRC CACNG4 CALM2 CAMKK2 CANX CAPNS1 CAPZA1 CAPZB CASP2 CBFB CBR4 CCDC14 CCDC170 CCDC6 CCDC91 CCNI CCNT1 CDIN1 CDKAL1 CELF1 CENPP
CERS6 CHRNA5 CHURC1 CLDN3 CLIC1 CLIC4 CLSPN CNNM2 COBLL1 COL18A1 COPE COX8A CREBBP CRIM1 CRYBG1 CSDE1 CSRP1 CTNNA1 CTSD CUL3 DCAF10 DDX56 DENND1B DENND5B DICER1
DIP2C DNAAF9 DNAJB1 DNM2 DPM1 DPY30 DPYD DSTN DTNBP1 ECHS1 ECI1 EEA1 EEF1A2 EEF1D EEF2 EIF3B EIF3D EIF5AL1 ELAPOR1 ELF2 EMP2 ENO1 ENPP1 ENSA EPHA4
ERBB3 ERC2 ERCC6L2 ESRP1 ESYT1 ETF1 ETFA EXOC4 EXT1 EZR FAF1 FAM13B FBXL4 FBXO11 FER FERMT2 FKBP8 FLNA FMN1 FN1 FOXK1 FOXK2 FOXO3 FOXP1 FRS2
FTH1 FZR1 G3BP1 G6PC3 GAPDH GAPVD1 GATAD2B GFOD2 GIPC1 GLE1 GLG1 GLI3 GLO1 GLYR1 GNA14 GPATCH8 GPBP1 GRB2 GTF3C1 GTF3C2 H2AX H3-3B HACL2 HADHA HEATR6
HID1 HIF1A HIPK2 HLTF HMCN1 HNRNPA1 HNRNPM HPCAL1 ICA1 IDI1 IFI6 IFITM3 IGFBP5 IGSF1 ILF2 IMMP2L INO80 ISG15 ITGB1 ITGB4 ITGB6 ITPKC KAT6B KDM2A KDM2B
KDM5A KDM5B KIF13A KLF6 KLHL20 KRT19 LATS2 LDLR LGALS3BP LITAF LMNA LOC102724023 LOC112694756 LPGAT1 LPP LRCH1 LRRFIP1 MACC1 MAML2 MAP2K4 MAP3K2 MAP3K20 MAP4 MAPK1IP1L MAPK6
MARCKS MBOAT2 MCL1 MDM2 MED12L MED29 MEF2A MEIS2 MGRN1 MIDEAS MISP MLLT10 MPP7 MRPL13 MRPS34 MTHFD1L MTMR14 MYADM MYCBP2 MYH9 MYL6 MYO1E NAP1L4 NCAPD2 NCKAP5
NDFIP1 NDUFS5 NECTIN2 NEDD4 NEDD9 NFIB NFKB1 NFX1 NHERF1 NHP2 NLK NME1 NOP58 NOTCH2 NR1H2 NSD2 NUCKS1 NUDC NUFIP2 NUP62 OSBPL9 PABPC1 PACSIN2 PARD6B PAWR
PDLIM5 PDS5A PDXK PFKP PFN1 PIK3CB PITPNB PKN2 PLCB1 PLEKHA5 PLEKHA6 PMEPA1 PMPCA POLA2 POLR2I POLR2L POMP POMT2 POTEF PPDPF PPM1D PPM1E PPM1G PPP1CA PPP1R12A
PPP2R5E PPP4R3A PRC1 PRDX5 PRKAR1B PRKCSH PRKRIP1 PRRC2B PRTG PSMD6 PTPRE QRICH1 QSOX1 RAB10 RAB22A RAB31 RAB6A RABGAP1L RAD51B RALY RBBP7 RBFOX2 RBL1 RBM3 RBM39
RC3H1 RC3H2 RCOR1 REV3L RHEB RHOBTB3 RNASE1 RNASE12 RNF115 RNF149 RNF168 RPL10A RPL12 RPL13A RPL15 RPL18 RPL18A RPL21 RPL23A RPL28 RPL29 RPL30 RPL32 RPL35 RPL35A
RPL37 RPL37A RPL38 RPL39 RPL5 RPL6 RPL7 RPL8 RPLP0 RPLP1 RPLP2 RPS11 RPS12 RPS14 RPS15 RPS15A RPS16 RPS18 RPS19 RPS21 RPS27 RPS29 RPS3 RPS6 RPS6KA5
RPS6KB1 RPS7 RPS8 RPS9 RREB1 RRP12 RRP1B RSL1D1 RSL24D1 RUFY1 RUNX1 S100A13 SACK1H SAP130 SAP30BP SAPCD2 SBNO1 SCAI SCUBE2 SDHA SEMA3C SENP5 SEPTIN9 SERINC5 SETD5
SF3B3 SGCG SH3BP5 SIK3 SIL1 SIPA1L3 SKA2 SLC25A5 SLC4A7 SLC7A2 SLC9A7 SMARCA4 SMIM14 SMURF1 SNX8 SPAG9 SPATS2 SPG11 SPRED2 STAG2 STAT3 STK24 STX16 SUMF1 SUMO2
SUPT16H SUPT4H1 SVIL SYAP1 SYNCRIP TAMM41 TBC1D16 TBCD TCF7L2 TET3 TFF1 THADA THBS1 THOC7 TK1 TLE1 TLK1 TM7SF2 TMBIM4 TMED8 TMEM120B TMEM131L TMEM164 TMEM245 TMSB10
TMSB4X TOP1 TP53 TPM1 TPM3 TPM4 TPR TPT1 TRA2A TRIM28 TRPM7 TRPS1 TSEN2 TTC19 TUBB TUBGCP5 TUFT1 TXNDC11 TXNRD1 UBA52 UBC UGDH UGGT1 USP3 USP9X
VAC14 VAPB VGLL4 VMP1 VPS72 WDR41 WDR43 WEE1 WNK1 WSB1 WWOX WWP2 XPO1 YWHAE YWHAG YWHAZ ZFP36L2 ZMYM2 ZMYND8 ZNF280D ZNF292 ZNF367 ZNF566 ZNF721 ZSWIM6
